Tandutinib
Homo sapiens, Enrichr library Proteomics Drug Atlas 2023

Set type: proteins whose abundance changes after treatment with a compound
Resource: https://www.nature.com/articles/s41587-022-01539-0

Up-regulated or higher (146):
ABHD2, ABRACL, ACACA, ACACB, ACAT2, ACSS2, ACTL8, ACVR1B, ADGRF1, ALDOC, ANKLE1, ANKRD10, APOB, APOE, ARHGEF35, ATF3, AZGP1, BAIAP3, BCDIN3D, BMERB1, BORCS6, CALCOCO2, CD63, CDKN1A, CELSR2,
CEP44, CLK1, CLK3, CLK4, CNPY2, CROCC2, CUX1, CYP51A1, DHCR24, DHCR7, DHRS2, EFR3A, ERG28, FADS1, FAM193A, FAR1, FASN, FBLIM1, FBXO44, FDFT1, FDPS, FGFBP1, FSTL3, FTH1, GABARAPL2,
GABPB1, GINM1, HAS3, HERC3, HMGCR, HMGCS1, HSD17B7, IDI1, IFIT1, IFITM3, IFNGR1, IL10RB, IQCE, ITM2B, ITM2C, KCNN4, KLHL23, KMT5C, LAPTM4A, LARP6, LDLR, LIPA, LPIN1, LRP10, LSS,
MAP1LC3B2, MEGF9, MICA, MID1IP1, MMAB, MSANTD4, MSMO1, MTR, MVD, MVK, NAT9, NBR1, NCOA4, NDFIP1, NDFIP2, NRP1, NSDHL, PAH, PEG10, PIGL, PLIN2, PLPP2, PTPRD, PTTG1IP, RACGAP1,
RBM18, RNF126, RNF149, RNF167, RNF19B, RTN4R, SC5D, SCARB1, SCD, SCG2, SCNN1A, SDCBP, SERINC3, SF3B4, SGTB, SH2D5, SLC16A6, SLC25A1, SLC29A2, SLC38A12, SLC38A2, SLC49A4, SPAG17, SQLE, SQSTM1,
SREBF2, STARD4, SUPT7L, TAX1BP1, TIMP2, TM7SF2, TMEM41B, TMEM59, TMEM68, TNFRSF10D, TNFRSF21, TNIP2, TP53RK, TSC22D1, TSPAN3, TTYH2, USP31, VASN, ZBTB45, ZDHHC12, ZNF616

Down-regulated or lower (145):
ABCA12, ABHD17A, ABTB2, ADIPOR1, ADM, ALKBH2, ALKBH5, ANKRD18B, ARL4A, ARL6IP1, ASAH1, ASPHD2, ATP6V0D1, AURKAIP1, B2M, BMP4, BNIP2, BPGM, BPTF, C2CD3, CBARP, CBFA2T2, CCDC14, CCDC32, CCNQ,
CDC42EP2, CDK10, CDK16, CEMIP, CEP152, CILP2, CKM, CLN5, COX10, CPAP, CREBZF, CYP24A1, DAP, DENND5B, DNAH2, DPP4, E2F8, EXD2, FAM219B, FBXL14, FBXO46, FICD, FUCA1, FUCA2, GAREM1,
GMCL2, GREB1, GRTP1, HSPA1L, ICA1L, IER3IP1, IFRD1, IVNS1ABP, KMT2C, LAMA3, LRFN1, LRRC41, LSM5, MANEAL, MARCKS, MCOLN3, MEX3A, MIB2, MOCS2, MRPL11, MRPL34, MRPL50, MTRF1, NAAA, NEK3,
NF1, NIPA2, NOP10, NUDT14, OCLN, ODC1, ONECUT2, ONECUT3, P3H2, PAQR7, PCMTD2, PCSK6, PDP2, PEX26, PHLDA1, PLEKHA8, POM121C, PPP1R14C, PPP1R26, PPT1, PREX1, PRMT6, PUM1, RANBP17, RASSF1,
RBMXL2, RBPJL, RELCH, RPL36A, RTN4IP1, RUBCN, SCPEP1, SERF2, SH3BP5, SH3BP5L, SLC19A2, SLC2A1, SLC2A13, SLC3A2, SLC41A1, SON, SPCS1, SPRED1, SYN1, TAF4B, TCEA2, TET3, THAP3, TIGD5, TIMM22,
TMBIM6, TMEM109, TREX1, TRIB1, TRIM35, TRIM62, TRIM9, TYSND1, UNC13D, UNC93B1, VEZT, VMA21, VMP1, WWC1, ZBED6, ZCCHC10, ZKSCAN4, ZNF367, ZNF48, ZNF814
